Organism: Homo sapiens
Source: CM4AI KOLF21J CRISPRi Gene Perturbation Atlas, Harmonizome

Up-regulated genes (280):
PDLIM1, ATP10D, OR2I1, RPS6, CALHM5, FAM241B, LRRC61, LY96, NPAS4, RBM18, TCF21, CABP7, SLC38A3, EMCN, C1QL2, RASA4B, TDRD6, ARSL, TBC1D10C, TMEM106C, RSBN1, CCDC178, LGALS4, PGM2L1, VSIR,
PEG10, ATXN1, CPAMD8, SNORC, GPRC5D, F5, RPL23A, DSPP, SPRR1B, GNG13, HSD17B13, TNFRSF13B, ZNF385D, ZNF263, TNFRSF19, TP53, EFCC1, ADM2, RANBP17, ASCL1, SLC9C2, IFT20, RAB36, DNASE1L2, LOC124902436,
ZC2HC1B, FAM219A, ACAD9, KLK4, STAP1, ERN2, RTF1, GOSR2, MORC4, COL11A2, C16orf86, PRR19, ADAT3, C6orf118, SHISA4, FATE1, PRDX5, GSTT2B, NRP1, AAK1, EFCAB3, TOMT, RIPPLY2, SFMBT1, DLX2,
SLC7A4, DGCR6, PENK, SH2D6, PCDHB10, PRAM1, TMTC3, MEPE, MAP3K10, DCLK1, RPL35, TRPM2, NDUFB5, TMEM117, BTN3A1, RPL32, RNASEL, STRIT1, LPA, CD1C, HBG1, IL6R, EEF2K, GFI1B, BOD1L2,
OR51I2, LGR5, ELOC, CREBZF, PCDH7, LEFTY2, URAD, RHAG, OR2A7, FETUB, GPR18, NCR3, HTR2B, MRNIP, RPS18, PITX2, HKDC1, IL1R1, TMSB10, CDH10, IFITM3, THBD, ZNF181, CD274, MAMSTR,
ARPIN, CSAG3, POLK, SLC2A2, SMIM17, MARCHF2, GDPD4, CHRNB3, SLC2A5, RPL28, IDUA, MYH13, TMIGD3, GMNC, TMEM108, NR3C1, SMPD3, IRF6, ARHGAP29, CSNK2A2IP, OR4E2, ZNF430, RPS28, CCR5, VSTM2A,
IDH3G, GADD45GIP1, SLC49A3, MIX23, FAM236A, KIF4B, OR51L1, RRM1, NPPC, SLC22A13, ROPN1L, NXPE4, TEX11, HS6ST3, NELFE, LRGUK, SOBP, CER1, SMPD1, CHRNG, BHLHE40, DOCK11, MORC1, DENND4A, DNER,
CCPG1, SBSPON, ADISSP, ZNF536, GUCA1B, UGP2, ST6GALNAC2, GOLGA6L7, USP33, GJB3, NT5C1B, RPS10, SMCO1, MRPL10, PAG1, MYBPHL, CYP2D6, KIF19, CCDC7, PCDHB8, AKR7A3, NOPCHAP1, PRSS57, TRPM8, GATA3,
C8orf74, OOSP3, RPL13, OIP5, RGCC, DNAH12, CALD1, HTR2C, PCLO, PARVG, BCO1, GNL1, CD160, ERRFI1, SPI1, LGALS12, RBM20, ALLC, SGPP2, TMPRSS11E, PTK2B, ALDOB, C4orf50, EIF4E1B, SERINC3,
TRPV3, FANCG, EEFSEC, KIF24, LYNX1, S100A5, GNA15, CGB2, CCR8, ANKRD42, NOTO, CPZ, KCNJ9, VWA5B2, TXNDC2, CFAP54, LONP2, GRIN2C, PTH, HLA-DOA, VEGFC, IRF8, TAF9B, RNF144B, SIGLEC15,
COL17A1, ATP5PB, SULT1A4, WDR90, PHOSPHO1, GARIN6, CLIC2, RBKS, LRRIQ4, ADGRB3, HMGCL, GLOD4, KIF20A, FAM90A12, C2orf66, HHEX, SVOP, TSHZ1, ACTR1B, LRRN2, C17orf78, DCT, CNR2, FBLL1, SLC46A2,
LRRC73, VXN, SIGLEC14, KCNJ15, CNTN1

Silenced gene: SINHCAF
